LJP007 MCF7 24H-tanespimycin-10
Homo sapiens, Enrichr library LINCS L1000 Chem Pert

Set type: genes differentially expressed after treatment with a drug or compound
Resource: https://clue.io/

Up-regulated or higher (168):
ABHD4, ACBD3, ADAM10, AFF1, APOD, AQP1, ARL6IP5, ARMCX1, ATP1B1, ATP2C1, ATP6V1A, AZU1, BNIP3L, BPGM, CCDC28A, CCNG2, CD163, CD24, CD9, CDH3, CDK19, CLCN3, COL4A3, COL4A5, COX7A1,
CRYAB, CTSL, DCN, DDIT4, DEFB1, DNAJB1, DNAJB4, DRAM1, ELF5, EMX2, ENO2, EPCAM, ERBB2, EXOSC4, FAM13A, FN1, FOXJ3, FOXO4, FTH1, FXR1, GABARAPL1, GBE1, GCLC, GDE1, GDF15,
GLRX, GNB5, GPNMB, GPX3, GRB14, GRN, GSN, GSTM3, GULP1, HBD, HLA-E, HMGB3, HMGCR, HMGCS1, HMOX1, HSD17B11, HSPA1A, HSPA6, HSPB8, HSPD1, HSPH1, HTATIP2, HTR2B, IDH1, IDS,
IGF2BP3, IGFBP3, ISCU, ITGB5, KCNJ16, KLHL24, LBH, LDHB, LGR4, LPAR2, LPIN2, LUM, MAOA, MARCHF8, MBOAT7, ME1, MFAP5, MID1, MINPP1, MIR22HG, MITF, MKRN1, MLLT11, MMP12, MMP9,
MSMO1, MXI1, MYO6, NAV2, NDRG1, NEDD4L, NEDD9, NEU1, NNT, NPC2, NRIP3, NT5E, NUCB2, P4HA2, PALLD, PBXIP1, PCYOX1, PDCD4, PERP, PIK3R3, PINK1, PIR, PLA1A, PPIC, PPP1R3C,
PRAME, PRG2, PRSS8, PTGIS, PTP4A1, QPRT, RABGAP1, RARRES1, RGCC, RGS2, RNASE1, S100A4, SAT1, SC5D, SCPEP1, SDCBP, SGK1, SIK1, SLC2A3, SLC4A1, SLC5A3, SMNDC1, SQSTM1, SRGN, STK26,
STOM, TAX1BP1, TGFBR2, TIMP3, TNNC1, TNS1, TRAC, TSC22D3, TXNIP, TXNRD1, UBXN7, VAV3, VTCN1, WFDC2, WIPI1, YPEL5, ZMAT3, ZNF185

Down-regulated or lower (126):
- ADAM12 (ADAM metallopeptidase domain 12)
- AGT (angiotensinogen)
- AKR7A3 (aldo-keto reductase family 7 member A3)
- ALOX5 (arachidonate 5-lipoxygenase)
- AMDHD2 (amidohydrolase domain containing 2)
- APRT (adenine phosphoribosyltransferase)
- ARHGDIA (Rho GDP dissociation inhibitor alpha)
- ATP5F1D (ATP synthase F1 subunit delta)
- BHLHE41 (basic helix-loop-helix family member e41)
- C6orf62 (chromosome 6 open reading frame 62)
- CCDC86 (coiled-coil domain containing 86)
- CCND1 (cyclin D1)
- CDC42 (cell division cycle 42)
- CDCA4 (cell division cycle associated 4)
- CENPU (centromere protein U)
- CHL1 (cell adhesion molecule L1 like)
- COL5A3 (collagen type V alpha 3 chain)
- CREB1 (cAMP responsive element binding protein 1)
- DCTPP1 (dCTP pyrophosphatase 1)
- DLC1 (DLC1 Rho GTPase activating protein)
- DPH2 (diphthamide biosynthesis 2)
- DTL (denticleless E3 ubiquitin protein ligase adapter)
- EGR3 (early growth response 3)
- EIF4EBP1 (eukaryotic translation initiation factor 4E binding protein 1)
- EIF5 (eukaryotic translation initiation factor 5)
- EIF5A (eukaryotic translation initiation factor 5A)
- EREG (epiregulin)
- FABP5 (fatty acid binding protein 5)
- FAM216A (family with sequence similarity 216 member A)
- FKBP11 (FKBP prolyl isomerase 11)
- GINS2 (GINS complex subunit 2)
- GJA1 (gap junction protein alpha 1)
- GPM6B (glycoprotein M6B)
- GRWD1 (glutamate rich WD repeat containing 1)
- HAL (histidine ammonia-lyase)
- HLA-DQA1 (major histocompatibility complex, class II, DQ alpha 1)
- HLA-DQB1 (major histocompatibility complex, class II, DQ beta 1)
- HMGCS2 (3-hydroxy-3-methylglutaryl-CoA synthase 2)
- ICAM3 (intercellular adhesion molecule 3)
- ID1 (inhibitor of DNA binding 1)
- ID3 (inhibitor of DNA binding 3)
- IFRD2 (interferon related developmental regulator 2)
- IMPA2 (inositol monophosphatase 2)
- INPP4B (inositol polyphosphate-4-phosphatase type II B)
- JCHAIN (joining chain of multimeric IgA and IgM)
- JPT1 (Jupiter microtubule associated homolog 1)
- KRT10 (keratin 10)
- LAMA4 (laminin subunit alpha 4)
- LCMT2 (leucine carboxyl methyltransferase 2)
- LIG1 (DNA ligase 1)
- LOXL1 (lysyl oxidase like 1)
- LRFN4 (leucine rich repeat and fibronectin type III domain containing 4)
- MAPT (microtubule associated protein tau)
- MARCKS (myristoylated alanine rich protein kinase C substrate)
- MBNL2 (muscleblind like splicing regulator 2)
- MBP (myelin basic protein)
- MCM5 (minichromosome maintenance complex component 5)
- MCM6 (minichromosome maintenance complex component 6)
- METRN (meteorin, glial cell differentiation regulator)
- MRPL12 (mitochondrial ribosomal protein L12)
- MRPL15 (mitochondrial ribosomal protein L15)
- MRPL24 (mitochondrial ribosomal protein L24)
- MRTO4 (MRT4 homolog, ribosome maturation factor)
- MTHFD1 (methylenetetrahydrofolate dehydrogenase, cyclohydrolase and formyltetrahydrofolate synthetase 1)
- MYBL1 (MYB proto-oncogene like 1)
- MYC (MYC proto-oncogene, bHLH transcription factor)
- NBL1 (NBL1, DAN family BMP antagonist)
- NID2 (nidogen 2)
- NOL3 (nucleolar protein 3)
- NOLC1 (nucleolar and coiled-body phosphoprotein 1)
- NOP16 (NOP16 nucleolar protein)
- NOP56 (NOP56 ribonucleoprotein)
- NPM3 (nucleophosmin/nucleoplasmin 3)
- NR2F1 (nuclear receptor subfamily 2 group F member 1)
- NRIP1 (nuclear receptor interacting protein 1)
- NTRK2 (neurotrophic receptor tyrosine kinase 2)
- NUP62 (nucleoporin 62)
- PAFAH1B3 (platelet activating factor acetylhydrolase 1b catalytic subunit 3)
- PDLIM1 (PDZ and LIM domain 1)
- PDSS1 (decaprenyl diphosphate synthase subunit 1)
- PLAT (plasminogen activator, tissue type)
- PLP1 (proteolipid protein 1)
- POLR1G (RNA polymerase I subunit G)
- POLR2E (RNA polymerase II, I and III subunit E)
- POU4F1 (POU class 4 homeobox 1)
- PPIF (peptidylprolyl isomerase F)
- PPP1R14B (protein phosphatase 1 regulatory inhibitor subunit 14B)
- PRIM1 (DNA primase subunit 1)
- PRSS23 (serine protease 23)
- PSMB10 (proteasome 20S subunit beta 10)
- PXMP2 (peroxisomal membrane protein 2)
- PYCR1 (pyrroline-5-carboxylate reductase 1)
- RFC2 (replication factor C subunit 2)
- RPL10 (ribosomal protein L10)
- RRS1 (regulator of ribosome synthesis 1)
- S100B (S100 calcium binding protein B)
- SCG5 (secretogranin V)
- SCO2 (synthesis of cytochrome C oxidase 2)
- SERPINA1 (serpin family A member 1)
- SERPINB4 (serpin family B member 4)
- SERPINE2 (serpin family E member 2)
- SHC1 (SHC adaptor protein 1)
- SMAD1 (SMAD family member 1)
- SNAI2 (snail family transcriptional repressor 2)
- SPINK1 (serine peptidase inhibitor Kazal type 1)
- SPINK5 (serine peptidase inhibitor Kazal type 5)
- SPON1 (spondin 1)
- SRM (spermidine synthase)
- SRSF2 (serine and arginine rich splicing factor 2)
- SRSF7 (serine and arginine rich splicing factor 7)
- STRA13
- TFF1 (trefoil factor 1)
- TFF3 (trefoil factor 3)
- THY1 (Thy-1 cell surface antigen)
- TIMM9 (translocase of inner mitochondrial membrane 9)
- TIPIN (TIMELESS interacting protein)
- TLCD3A (TLC domain containing 3A)
- TM4SF1 (transmembrane 4 L six family member 1)
- TMEM109 (transmembrane protein 109)
- TMEM176A (transmembrane protein 176A)
- TMEM223 (transmembrane protein 223)
- TPD52 (tumor protein D52)
- TRIM14 (tripartite motif containing 14)
- TSEN2 (tRNA splicing endonuclease subunit 2)
- TYRP1 (tyrosinase related protein 1)
- XBP1 (X-box binding protein 1)
